Organism: Homo sapiens
Source: Harmonizome dataset CM4AI KOLF21J CRISPRi Gene Perturbation Atlas
Set type: gene perturbation
Association: gene-gene perturbation associations by differential expression of gene A following perturbation of gene B
Measurement: gene expression by RNA-seq

Increased expression (281):
TIMM23, ADAMTS15, GFRA3, MILR1, CNTNAP4, TOMM20L, CASP4, NOD2, OSR2, GJB1, PTH2, SIGLEC5, GDNF, LRG1, OR2A42, MUC1, CST11, CD6, CFAP74, MYO7A, HTR6, MAPRE3, SLC5A8, NPAP1, CHRND,
CTRL, BTN1A1, NXPH4, BTC, TUBB1, FSD2, SPINT3, SYT15, S100A2, ACOT12, ZAP70, SPHK1, HMX1, GYS2, LVRN, SPON2, ABCA4, HES2, FAM9C, FAM9B, TTLL2, TTPA, SLC23A3, BIRC7, NRROS,
POSTN, TRPV2, ADAMTSL5, BSX, MS4A14, TNS4, UBA7, SPNS2, RGPD4, CELA1, UPP2, SPEGNB, C6orf141, SPI1, STX19, TAF9B, TMPRSS3, TMEM40, ZNF441, ZNF446, OR52E4, CFC1, LY6K, ABCA9, ABCA8,
GPX2, ZNF726, KIF1C-AS1, MAP3K4-AS1, SYT15B, C17orf114, H3C13, CPHXL, DNAAF6, TAMALIN, MARCHF10, TBXT, CCN5, DERPC, TLE7, RNF183, BLNK, GTSF1, ZBTB12, PCDHB11, ARL5C, KLHL31, DTHD1, NKX2-5, ACTL10,
SPMAP2L, LBHD1, DPF3, FPR1, FAM153A, P2RY6, NXPE1, AKR1D1, UTS2, GLIPR1L2, ZFP3, EXOC3L1, PRR4, C1QL2, OAF, RNF113B, RSPH14, MYH15, NHLRC4, IDO2, MEOX1, HLF, NR4A3, RELN, PXT1,
SLITRK1, NUTM2D, ABCA13, ANKS4B, ABCA12, DHH, FZD1, ABHD1, LAMP3, TRPM2, ZBED6, CCNO, KLK5, RAB40AL, AGBL1, LRRC38, CIB4, ZFP92, GTF2A1L, KLK11, ECM1, ALDH1L1, OR2F1, ERICH3, CDC20B,
BTNL2, AQP3, AQP4, COX6A2, PCP2, LCN2, RSAD2, AKR1B15, IL40, CMTM2, OR9Q1, C17orf107, ALAS2, FOXP2, BAIAP3, MS4A7, CTF1, CCL25, SLC6A17, IL17B, OPTC, NMBR, WFDC13, ZC2HC1B, TMEM204,
ASCL5, KIF12, ZNF396, KCNA1, LMX1A, OR5A2, LHX1, ART1, RNASE1, FAM81B, TEX29, CNGB1, KRTAP1-5, CFB, LGALS14, GPR68, USH2A, MMP12, CRYBA1, IGSF6, TF, APOBEC2, TTC36, ANKRD55, RGPD5,
LRRC3, SPATA9, GDPD3, CFAP47, CDCP2, CHTF8, COL12A1, NPRL3, TCAP, TRIM44, SLC4A8, SYTL1, HMX2, NPIPB2, SBK2, WDPCP, ATG13, TOR1AIP2, DCAF8, CDCP1, SPHKAP, NCR1, ADGRV1, PALD1, TFEB,
KISS1R, CHCT1, RFTN1, NXT1, GEMIN8, BOK, ZNF821, GRM3, SNAI3, UBR5, ADRA2B, DEGS2, BMP8A, KCNK7, CRYBB1, MRPL36, SRL, RUMY2, SMAGP, PLEKHB2, RAVER2, MPHOSPH8, SLC25A25, TOP6BL, CACNA1C,
MAP2K4, INPPL1, R3HDM4, ZNF483, UTP23, MAPK6, CSTF3, TMEM184B, ANKRD9, TNRC6A, TTI1, RBFOX2, DCAF12, PELP1, FBXO42, PRKCH, PPM1B, TTC39C, TCF7L2, E2F1, TOX, UTP11, EBPL, ZNF439, AHSP,
SH2B1, CLN3, RBM6, FASTKD1, ZNF568, NIF3L1

Decreased expression (141):
- C16orf86 (chromosome 16 open reading frame 86)
- RNF43 (ring finger protein 43)
- GSKIP (GSK3B interacting protein)
- MAP7D2 (MAP7 domain containing 2)
- PCDHGB6 (protocadherin gamma subfamily B, 6)
- ADGRE5 (adhesion G protein-coupled receptor E5)
- BTN3A3 (butyrophilin subfamily 3 member A3)
- PNMA8C (PNMA family member 8C)
- OR2A5 (olfactory receptor family 2 subfamily A member 5)
- CDHR2 (cadherin related family member 2)
- KLF9 (KLF transcription factor 9)
- LGALS7B (galectin 7B)
- FAM43B (family with sequence similarity 43 member B)
- MST1 (macrophage stimulating 1)
- STARD13 (StAR related lipid transfer domain containing 13)
- PRSS36 (serine protease 36)
- CFAP53 (cilia and flagella associated protein 53)
- GAD1 (glutamate decarboxylase 1)
- ARID5A (AT-rich interaction domain 5A)
- PCDHGA12 (protocadherin gamma subfamily A, 12)
- UMODL1 (uromodulin like 1)
- STK32A (serine/threonine kinase 32A)
- BRINP2 (BMP/retinoic acid inducible neural specific 2)
- DDX59 (DEAD-box helicase 59)
- TRIM72 (tripartite motif containing 72)
- NOL4 (nucleolar protein 4)
- CD8B (CD8 subunit beta)
- ZSWIM8 (zinc finger SWIM-type containing 8)
- HLA-DQB1 (major histocompatibility complex, class II, DQ beta 1)
- SPEF2 (sperm flagellar and cilia associated 2)
- COL9A2 (collagen type IX alpha 2 chain)
- TIMD4 (T cell immunoglobulin and mucin domain containing 4)
- INCA1 (inhibitor of CDK, cyclin A1 interacting protein 1)
- CPN1 (carboxypeptidase N subunit 1)
- CD38 (CD38 molecule)
- GBGT1 (globoside alpha-1,3-N-acetylgalactosaminyltransferase 1 (FORS blood group))
- ZNF837 (zinc finger protein 837)
- BCLAF3 (BCLAF1 and THRAP3 family member 3)
- INSYN2B (inhibitory synaptic factor family member 2B)
- MUC4 (mucin 4, cell surface associated)
- ZPBP (zona pellucida binding protein)
- ALPK1 (alpha kinase 1)
- HSD17B1 (hydroxysteroid 17-beta dehydrogenase 1)
- RAB37 (RAB37, member RAS oncogene family)
- IFFO1 (intermediate filament family orphan 1)
- SNW1 (SNW domain containing 1)
- PRKG2 (protein kinase cGMP-dependent 2)
- DPY19L3 (dpy-19 like C-mannosyltransferase 3)
- VPS28 (VPS28 subunit of ESCRT-I)
- COX6A1 (cytochrome c oxidase subunit 6A1)
- ENO3 (enolase 3)
- LENG9 (leukocyte receptor cluster member 9)
- H3C11 (H3 clustered histone 11)
- CAMKV (CaM kinase like vesicle associated)
- PSMD7 (proteasome 26S subunit, non-ATPase 7)
- SOX4 (SRY-box transcription factor 4)
- TCP1 (t-complex 1)
- STMN2 (stathmin 2)
- PRPF18 (pre-mRNA processing factor 18)
- KLRB1 (killer cell lectin like receptor B1)
- CDC40 (cell division cycle 40)
- WDR33 (WD repeat domain 33)
- TOMM40L (translocase of outer mitochondrial membrane 40 like)
- SNPH (syntaphilin)
- PIWIL2 (piwi like RNA-mediated gene silencing 2)
- NANOGP8 (Nanog homeobox retrogene P8)
- MYT1 (myelin transcription factor 1)
- HYDIN (HYDIN axonemal central pair apparatus protein)
- ZNF622 (zinc finger protein 622)
- FOXK2 (forkhead box K2)
- SLC9A6 (solute carrier family 9 member A6)
- XRN2 (5'-3' exoribonuclease 2)
- MOV10 (Mov10 RNA helicase)
- NPRL2 (NPR2 like, GATOR1 complex subunit)
- NPFFR2 (neuropeptide FF receptor 2)
- DTWD1 (DTW motif tRNA-uridine aminocarboxypropyltransferase 1)
- A4GALT (alpha 1,4-galactosyltransferase (P1PK blood group))
- METAP2 (methionyl aminopeptidase 2)
- RWDD1 (RWD domain containing 1)
- ZNF543 (zinc finger protein 543)
- DNAI1 (dynein axonemal intermediate chain 1)
- RGP1 (RGP1 partner of RAB6A GEF complex)
- CTXN1 (cortexin 1)
- TMEM50B (transmembrane protein 50B)
- CHCHD7 (coiled-coil-helix-coiled-coil-helix domain containing 7)
- PSMB1 (proteasome 20S subunit beta 1)
- BEX2 (brain expressed X-linked 2)
- PRDM4 (PR/SET domain 4)
- YOD1 (YOD1 deubiquitinase)
- ZNF282 (zinc finger protein 282)
- HASPIN (histone H3 associated protein kinase)
- SERF2 (small EDRK-rich factor 2)
- ATXN2 (ataxin 2)
- SNRPD2 (small nuclear ribonucleoprotein D2 polypeptide)
- SNRPD1 (small nuclear ribonucleoprotein D1 polypeptide)
- ZNF354B (zinc finger protein 354B)
- SORBS3 (sorbin and SH3 domain containing 3)
- ARMCX1 (armadillo repeat containing X-linked 1)
- TPBG (trophoblast glycoprotein)
- DYRK3 (dual specificity tyrosine phosphorylation regulated kinase 3)
- ADGRB1 (adhesion G protein-coupled receptor B1)
- PPP1R9B (protein phosphatase 1 regulatory subunit 9B)
- INSL3 (insulin like 3)
- CA4 (carbonic anhydrase 4)
- RAB13 (RAB13, member RAS oncogene family)
- RNLS (renalase, FAD dependent amine oxidase)
- UBXN4 (UBX domain protein 4)
- HEXA (hexosaminidase subunit alpha)
- CSNK1A1 (casein kinase 1 alpha 1)
- RPS6KA5 (ribosomal protein S6 kinase A5)
- XTBD1 (XRN2 binding domain containing 1)
- DPM1 (dolichyl-phosphate mannosyltransferase subunit 1, catalytic)
- ASAP3 (ArfGAP with SH3 domain, ankyrin repeat and PH domain 3)
- CPPED1 (calcineurin like phosphoesterase domain containing 1)
- MARCHF7 (membrane associated ring-CH-type finger 7)
- NDUFV2 (NADH:ubiquinone oxidoreductase core subunit V2)
- H3-3B (H3.3 histone B)
- SLC27A3 (solute carrier family 27 member 3)
- CFL1 (cofilin 1)
- RBM15 (RNA binding motif protein 15)
- GPR158 (G protein-coupled receptor 158)
- ZBED11 (zinc finger BED-type containing 11)
- HDAC8 (histone deacetylase 8)
- PRDX6 (peroxiredoxin 6)
- TNFRSF21 (TNF receptor superfamily member 21)
- TUBB (tubulin beta class I)
- DBNDD2 (dysbindin domain containing 2)
- ZCCHC2 (zinc finger CCHC-type containing 2)
- UQCRH (ubiquinol-cytochrome c reductase hinge protein)
- TBL1X (transducin beta like 1 X-linked)
- REEP5 (receptor accessory protein 5)
- BEX1 (brain expressed X-linked 1)
- CWF19L1 (CWF19 like cell cycle control factor 1)
- AMBRA1 (autophagy and beclin 1 regulator 1)
- AADAT (aminoadipate aminotransferase)
- MNMIP1 (manchette microtubule inner protein 1)
- FGF13 (fibroblast growth factor 13)
- PNO1 (partner of NOB1 homolog)
- WDR46 (WD repeat domain 46)
- MORN2 (MORN repeat containing 2)
- BOD1 (biorientation of chromosomes in cell division 1)

Gene list: MPHOSPH6
M-phase phosphoprotein 6.  (NCBI Entrez Gene Database, 10200)
